Organism: Homo sapiens
Source: Enrichr library LINCS L1000 Chem Pert
Set type: genes differentially expressed after treatment with a drug or compound
Resource: https://clue.io/

Up-regulated or higher (18):
- ATP6V0E1 (ATPase H+ transporting V0 subunit e1)
- AP2S1 (adaptor related protein complex 2 subunit sigma 1)
- AP1M2 (adaptor related protein complex 1 subunit mu 2)
- HLTF (helicase like transcription factor)
- APC2 (APC regulator of Wnt signaling pathway 2)
- LGI1 (leucine rich glioma inactivated 1)
- IL1R1 (interleukin 1 receptor type 1)
- ESR1 (estrogen receptor 1)
- GART (phosphoribosylglycinamide formyltransferase, phosphoribosylglycinamide synthetase, phosphoribosylaminoimidazole synthetase)
- ALOX5AP (arachidonate 5-lipoxygenase activating protein)
- DOCK6 (dedicator of cytokinesis 6)
- ADH5 (alcohol dehydrogenase 5 (class III), chi polypeptide)
- RAP2A (RAP2A, member of RAS oncogene family)
- PRB1 (proline rich protein BstNI subfamily 1)
- AKR1A1 (aldo-keto reductase family 1 member A1)
- PCM1 (pericentriolar material 1)
- PREPL (prolyl endopeptidase like)
- NPAS2 (neuronal PAS domain protein 2)

Down-regulated or lower (33):
AKR1C1, ALDH9A1, ALDOA, ALG12, ANAPC5, ARHGAP28, ATF1, ATXN2L, BCAT2, CCDC144A, CLEC1B, CLN8, EDNRA, FEV, GPD2, GYG2, HNRNPH3, IPPK, ITGB5, KCNJ12, KRT31, KRT84, NR0B1, NR0B2, NUDT21,
PLS1, PPP2R5B, PRPF18, TSR3, ZNF93, ZNRF4, ZRSR2, ZSCAN12

Gene set: CPC011 PC3 24H-tropisetron hcl-10.0
